Set: BTC-HS578T
Species: Homo sapiens
Database: Enrichr library LINCS L1000 Ligand Perturbations
Set type: genes differentially expressed after treatment with a ligand
Resource: https://clue.io/

Up-regulated or higher (154):
AKAP12, HBEGF, TSC22D2, HSPA8, PLAU, CHI3L1, LGALS3, NEDD9, DLK1, MT1E, FOS, VEGFA, JUN, GAP43, CYP1B1, SERPINE1, ZNF586, HSP90B1, TGFBI, ZMYM2, DUSP4, TNC, IL11, PHLDA1, BAZ1A,
SERPIND1, SOX9, MICAL2, SMAD3, ZNF91, MAFF, MYBL1, ATP2B1, CSGALNACT1, KLF10, PIPOX, ARC, ZMAT3, PLAUR, IPO13, PHLDA2, HSPH1, SLC20A1, RIOK3, TNPO1, RHOB, PNP, CHD1, USP12, ABHD2,
CXCL8, ZBTB38, MCL1, ATF3, EGR3, PLAT, AKIRIN1, BHLHE40, NOP56, DHRS2, DUSP2, HOMER1, KLF4, SERTAD2, TNFRSF10B, NFKBIB, SPRY4, GLIPR1, KCNN4, NT5E, GDF15, LIF, DUSP6, EPHA2, ADORA2B,
CCL20, GFOD1, GALNT3, CD83, PTP4A2, ZFP36, TENT5A, EMP1, ETV5, SLC16A3, FOSB, TFRC, SDC2, S100A2, TNFRSF12A, HOPX, CCND1, SLC2A5, STK17A, IL1RAP, DUSP5, SAMD4A, AMD1, RGS17, EGR2,
MYC, CCT2, IER5, CXCL2, SYNCRIP, CLDN10, PDGFA, ADM, PRKCD, UAP1, NR4A2, EREG, SPRY2, IER3, GABPB1, MMP1, SLC35F2, TBX2, ADAMTS1, LITAF, TGFA, MTF2, CEBPZ, EGR1, RAB14,
BCLAF1, HRH1, PTGS2, PLOD2, INHBA, IGF2BP3, F2RL1, SRPX2, MAP2K3, SPRED2, SRSF7, CDKN1A, JMJD6, CD9, WEE1, CXCL1, RGCC, WSB2, FOSL1, RRS1, NRIP1, HES1, JUNB, IER2, CHN1,
SEL1L3, ENC1, NUP58, IPO7

Down-regulated or lower (165):
ABHD6, ACACB, ADD3, ADH1B, ADIPOQ, ADRA2A, AGPAT1, ALDH2, AP1G2, APOD, ASNS, ASPN, BAMBI, BET1, BEX1, BEX3, BEX4, C1orf115, CA12, CBS, CCDC85B, CD24, CDC42BPB, CDKN1B, CDKN1C,
CES1, CFD, CFDP1, CHAC1, CLEC2B, CNPY3, COQ2, CST1, CXCL12, CYTIP, DACH1, DBN1, DCN, DCT, DDAH2, DDIT4, DGAT1, DGLUCY, DKK3, DLD, DPT, DPYSL3, EPHX1, EPHX2, FBLN1,
FBLN2, FHL1, FSD1, FTO, FZD7, GABBR1, GOLT1B, GSTA4, GULP1, H2BC5, HCFC1R1, HCLS1, HIKESHI, HMGN3, HPSE, HUWE1, IFI27, IFITM2, IGL, IMPA2, ITGB1BP1, KRT15, LAMB1, LAMP5, LGALS2,
LGALS3BP, LPIN1, LRP2, LRRN3, LTF, LUM, MAGEA3, MAGED1, MAGED2, MAOB, MAP4K4, MEIS2, MMP11, MSRB2, NDN, NDUFV1, NFKBIA, NGRN, NIBAN1, NMU, NPDC1, NPEPL1, NQO1, NREP, NUPR1,
OAT, PCLO, PDZRN3, PEG10, PER3, PERP, PGGHG, PGRMC2, PILRB, PLAAT4, PLEKHA5, PLEKHB1, PLXNC1, PON2, PRAME, PSPH, PSRC1, PTCH1, PTN, PTP4A3, PTPN1, PUF60, RAD23B, RBP1, RELN,
RIPOR2, RNASE4, RTL8A, RTL8C, S100A8, S100A9, SAMM50, SCGB1D2, SCGB2A1, SCGB2A2, SCN3A, SELL, SERPING1, SGCE, SLC35E2B, SORBS2, SORBS3, SPARC, SRI, STAB1, STUB1, SYBU, TBX3, TECR, TMEM14A,
TMEM45A, TPP1, TSC22D3, TSPAN4, TTC39A, UBE2J1, UBE3B, UBQLN2, VCAN, VTCN1, YWHAE, ZBTB18, ZDHHC11, ZDHHC4, ZNF423
